# Anagrelide

Organism: Homo sapiens
Source: Enrichr library LINCS L1000 Chem Pert Consensus Sigs
Set type: genes differentially expressed after treatment with a drug or compound
Resource: https://maayanlab.cloud/sigcom-lincs/#/Download

Up-regulated or higher (244):
ABCE1, ABLIM1, ACTG2, ADSL, AMD1, AMMECR1, ANGPT2, ANK2, ANXA1, APEX1, APOD, APOO, AQP3, AR, ARHGDIB, ASNS, ASRGL1, ATF4, ATIC, AUTS2, BCAT1, BCLAF1, BMP4, BOP1, BRIP1,
BRIX1, BYSL, C1QBP, C1QTNF3, CA2, CALB1, CAP2, CCDC86, CCT2, CD320, CDC25A, CDCA4, CDH6, CFAP298, CHAC1, CHL1, CLC, COL3A1, COL4A5, COPS7A, CORO1A, CRISP3, CS, CTSG, CXCL1,
CXCL14, CXCL5, DDX21, DIMT1, DIRAS2, DKC1, DPH2, DPH5, E2F5, EEF1E1, EIF4E, ELANE, ELP1, ESR1, EXOSC5, F3, FABP5, FGF13, FTO, FUT9, FXN, GAL, GNL3, GPM6A, GREB1,
GRIA2, GRWD1, GTPBP3, GUF1, HEATR1, HNRNPAB, HOXC10, HSPA9, IFT38, IGFBP5, IMP4, IMPDH2, KBTBD11, KHDRBS3, KIF20A, KLK11, KRT1, KRT10, KRT2, LGR5, LMAN1, LOX, LPP, LRIG1, LRRC17,
LTF, MAK16, MAN1C1, MDN1, MECOM, METTL1, MFAP4, MGA, MNAT1, MNS1, MPPED2, MRPL15, MRPL3, MRPL42, MRPL58, MRPS7, MRTO4, MS4A3, MSX1, MTHFD1, MTHFD2, MUC4, MYCN, NAT10, NDC1,
NECAP1, NELL2, NES, NHP2, NIP7, NLE1, NLGN1, NME1, NOLC1, NOP16, NOP56, NPM1, NPY1R, NR2F2, NRN1, NSA2, NUP85, NUSAP1, NVL, OGFOD1, OXA1L, PAICS, PARP2, PCCB, PCSK5,
PDLIM3, PFAS, PHB2, PI3, PKP2, PLK1, PLP1, POLE2, POLR3B, POLR3E, POLR3G, PRIM1, PRKDC, PRMT5, PROM1, PSAT1, PTPRZ1, PUS7, PWP1, PYCR1, RABEPK, RBMS1, REEP1, RFC3, RNASE2,
RPA2, RPIA, RPL10, RPP40, RPS4Y1, RREB1, RRM2, RRP12, RRP15, RRS1, RSL1D1, RSL24D1, RUVBL1, S100A9, SACS, SCUBE2, SEMA3A, SERPINB3, SERPINB4, SET, SF1, SLC1A3, SLC1A5, SLC4A4, SLC4A7,
SLC7A11, SMYD2, SNAP25, SNCAIP, SORBS1, SPARCL1, SPINK5, SRM, SRP72, SRPRB, SRSF1, SRSF7, SST, STC2, STEAP1, SUB1, SYBU, SYT1, TAF9B, TCEA1, TCN1, TEAD4, TIMM9, TIPIN, TMEM231,
TMEM47, TRIB3, TSEN2, TSPAN8, TSR1, TTC27, TYRP1, UBE2G2, UBIAD1, UCHL5, UCK2, USP6NL, UTP20, VANGL1, WDR12, WDR43, WDR74, WNT5A, ZNF586

Down-regulated or lower (246):
ABHD4, ACAA2, ACKR3, ACP5, ADAM9, ADD3, ADGRE5, ADIRF, AK1, AKR1C1, AKR1C2, AKR1C3, AKR7A2, AKR7A3, ALB, ALCAM, ALDOC, ALOX5, AMIGO2, ANPEP, AOC1, APLP2, ARAP1, AREG, ATP6V0D1,
ATP6V0E2, BAZ2B, BHLHE40, BLNK, BNIP3, BSG, BTG2, C1QA, C4BPA, CCDC92, CCL5, CCN1, CCNG2, CD300A, CD46, CD52, CD9, CDC42EP3, CDH1, CDKN1A, CEMIP2, CES1, CHIC2, CKS2, CLDN3,
CLDN4, CLIC2, CLIC3, CLU, COCH, CPE, CPT1A, CRISPLD2, CRYAB, CSTB, CTBS, CTSB, CTSD, CTSL, CTSZ, CXCL13, CXCL2, CYB5R3, CYP1B1, DCN, DDAH1, DHCR7, DHRS1, DMBT1, DNAJB2,
DNAJB4, DNASE1L1, DSE, DSP, DYNC1LI2, EBP, ECM1, EFNA1, ELOVL1, EPCAM, EPHX1, EPS8L2, ERG28, ERLIN2, FADS1, FADS2, FAP, FDFT1, FEZ1, FGL1, FTH1, FUCA1, FXYD3, G6PD, GCH1,
GGT1, GLRX, GLS, GNG11, GPNMB, GPR137B, GPX2, GPX3, GPX4, GRN, HEXB, HLA-DQA1, HMGCR, HMGCS1, HMOX1, HSPA1A, HSPA6, HSPB1, HTATIP2, ID1, ID2, IDI1, IFI30, IGFBP6, IL32,
INSIG1, ITM2B, ITSN2, JUP, KDELR3, KIAA0930, KLF2, KLHL24, KRT15, KRT18, KRT19, KRT7, KRT8, LDOC1, LGMN, LMNA, LPIN1, LRRC15, LRRC8D, MAGEA3, MAGEA6, MAMLD1, MAP3K8, MGAT4B, MINK1,
MME, MMP7, MOXD1, MS4A4A, MSMO1, MT1E, MT1F, MT1G, MT1H, MT1HL1, NAGK, NBL1, NDRG1, NEU1, NFAT5, NFKBIA, NPC1, NPC2, NR4A1, NT5E, P4HA2, PAGE4, PAPSS2, PCNA, PCP4,
PDGFC, PFKL, PHLDA2, PHYH, PLD3, PLEKHM1, PLXNB2, POR, PPFIA1, PPFIBP2, PSAP, PTGIS, RAB29, RAP2A, RARRES2, RDH11, RHOB, RNF103, RPS27L, RRAGD, RRAS, RRBP1, SC5D, SCAND1, SCPEP1,
SDC4, SEL1L3, SERPINA1, SFRP1, SFTPA2, SFTPB, SFTPC, SFTPD, SH3TC1, SIDT2, SIK1, SLC2A6, SLC67A1, SLIT2, SMCO4, SPINK1, SPINT1, SPINT2, SPP1, SQLE, SQSTM1, ST6GALNAC2, STX12, STX3, TAX1BP3,
TFPI, THBS2, TIMP1, TIMP2, TIMP3, TIPARP, TMEM158, TMT1A, TOB1, TP53I3, TPP1, TPST2, TSC22D1, TSPAN4, TST, TUFT1, TXNIP, TXNRD1, VNN1, WASHC4, WIPI2
